BF-61-IO76_1uM
Homo sapiens, Harmonizome dataset NIBR DRUG-seq U2OS MoA Box Gene Expression Profiles

Dose=1uM, Axitirome, Thyroid Hormone Receptor beta Agonists targeting THRB (Novartis, 166559)

Link: https://pubchem.ncbi.nlm.nih.gov/compound/166559
Set type: drug perturbation
Association: gene-drug perturbation associations by differential expression of gene following drug perturbation
Measurement: gene expression by RNA-seq

Increased expression (1):
- TIMM8B (translocase of inner mitochondrial membrane 8 homolog B)
